Screen: Increased resistance to drug in Mel JuSo, Palbociclib 2 μmol/L
Species: Homo sapiens
Database: BioGRID ORCS
Description: KO of the hit gene results in increased resistance to palbociclib
Cells: Mel JuSo (Melanoma Cell Line)
Setup: Drug Exposure, 21 Days, Palbociclib 2 μmol/L
Phenotype: response to chemicals
Library: Avana (CRISPRn, knockout, Cas9)
Format: Pool, positive selection
Genes scored: 1272
Analysis: STARS
Hit criterion: Score.2 (p-Value) < 0.05
Study: Hayes TK (2019), PMID 30819666

Hits (331):
RB1 SIAH1 CCDC6 SMARCA4 VEZF1 PTEN MNT SAV1 KIRREL1 FBXW7 NF2 RBM12 RBL2 QKI LCMT1 RBM5 TP53 ARID1A BRD2 RAB35 CDKN2AIP KCTD5 YJU2B SETD1B SP1
INTS13 INTS14 RALGAPB SMARCE1 FBXO42 AMBRA1 MTF1 CPEB4 INTS10 SPEN DYRK1A UBE2K PSENEN SDHB MPDZ HEXIM1 GPR3 FRYL PRKACA PPP2R2A RPL22 CLASRP EPC2 ADNP BRD9
PPM1F LENG1 SBF1 HNRNPAB CFAP20 ZCCHC14 LINS1 PPARGC1A ASF1A LATS2 PAPOLA KDM6A OGA CARM1 EP300 TRNAU1AP SIRT6 FRMD6 SLC25A11 RBM18 RIC8B RNF146 ZRANB2 PHF3 ARRDC3
CYRIB PTPN14 PIN1 MYH9 FRA10AC1 SMCHD1 IRF2 APC LIN37 GPATCH1 KDM5C PRPF39 HDGFL2 CDKN1A IPO8 CELF1 DDX39B EZH2 DPF2 EED ITGB8 RBM15 ROCK2 CDK8 WDR81
ATXN7L3 SIAH2 NCSTN HDAC4 USP34 TAOK2 TXNRD1 SMARCB1 RUNX3 CUX1 FXR1 ADCY6 GGNBP2 EMC8 CNOT1 RBL1 NUDCD1 SDHA ETV6 LHFPL2 ZSWIM6 AHCY RARA PTPN12 CABIN1
AHSA1 USP48 CPSF7 BABAM1 PIP4K2A METTL5 UBE3D ZNF367 ZBTB1 ARID1B RING1 CNOT4 BCOR FBXO11 HNRNPU SLC16A1 BRCC3 MRFAP1 CGGBP1 MYL6 CNOT10 SUZ12 BABAM2 ELAVL1 DHX35
CAAP1 PTGES3 AKAP17A BMPR1B C1orf52 SECISBP2L FBXW11 BRAP RASAL2 TNIK MIER3 KLF16 TRAF3 FOSL1 KMT2D SFMBT1 PURA FOXK1 ZMAT3 ZNF326 KMT5B TMEM80 SLC25A51 MBNL1 DCAF12
NCOA6 STAG2 PIK3R1 SCAF4 ARID4A BMPR2 ATM SDHAF2 RABL3 NCLN KDM3B TBL1XR1 CHEK2 IRF2BPL PDHB REXO1 MYO9B MAP2K7 WDR83 WDR91 UBR3 ARHGAP21 FHL3 PAGR1 CBFB
PDS5B ZC3H13 PDHA1 E2F7 TAOK1 KCTD15 ELOF1 FRG1 SND1 GNAI2 ZMYM4 ZBTB14 UBLCP1 SNRPA HMGN2 TNPO1 CREBBP SEPHS1 SMAD4 PPP1R8 CWC25 GOLPH3 GPATCH8 SMARCD1 MLLT10
SIGLEC5 CENPB INTS15 RXRA TXLNA LMLN MGA ROCK1 CCDC25 NCOA5 BCORL1 YTHDF1 MAP3K1 DISP3 MAP3K2 LATS1 SREK1IP1 CABLES1 GALNT2 TMEM147 ME3 FUBP1 MAS1L PRKAA1 UCHL5
CDK10 TRA2B NECTIN1 ESRRA ZNF526 SMARCC2 SYT16 SLC30A1 ZBTB24 RAB2A ANKMY2 ANAPC13 KAT2B SOCS6 RPRD2 FAM13B HCRTR1 TAB3 PGM2 PLEKHA1 HNRNPD PFDN5 RASA3 LARP4 CDC37L1
SDHAF4 OR2T4 PUS3 DMTF1 DNAJC5 SNTA1 SBF2 VBP1 ARHGAP17 NDRG4 ARAP1 FNDC11 METTL23 ARMCX4 RANBP1 NXT1 BAG6 PAXIP1 TRAF5 POU3F2 ZNF787 WWC2 ARF6 SPATA6 RNF19A
KHDC4 UBE3A DEGS1 FOXM1 HSPBAP1 TOX4 DIDO1 ZFP82 INPP5F IFNE HES1 VGLL4 MAP2K4 TBC1D26 SMARCA1 TSNAX PHF19 VSTM4 CTNNBIP1 MIEF2 TAF5L AGPS BTBD9 GFRA2 RAD18
TCF7L2 LARP7 C1orf35 SRPK2 DRC3 INIP
